# BRD-K00610438_-666_MCF7_6.0_h_10.0_um

Organism: Homo sapiens
Source: Harmonizome dataset LINCS L1000 CMAP Signatures of Differentially Expressed Genes for Small Molecules
Set type: small molecule perturbation
Association: gene-small molecule associations by differential expression of gene following small molecule perturbation
Measurement: gene expression by L1000 assay

Increased expression (41):
1060P11.3, AGR2, AMIGO2, ANXA4, BEX1, CAB39, CCL19, CHAC1, CSF2RB, CTSZ, DUSP4, FHL1, G0S2, GALNT12, GSTO1, HBD, HEPH, HMGCS1, IDI1, INSIG1, IQGAP2, LDHB, LGALS1, LIPG, LXN,
MACF1, MAGED1, ME1, MFAP5, MICAL2, NME4, PDLIM1, PLAC8, PLCB4, PPIC, RGS5, SQLE, SRC, TCF4, VIM, XK

Decreased expression (50):
- STC1 (stanniocalcin 1)
- CXADR (CXADR cell adhesion molecule)
- POLD4 (DNA polymerase delta 4, accessory subunit)
- NELL2 (neural EGFL like 2)
- ARNT2 (aryl hydrocarbon receptor nuclear translocator 2)
- CXCL14 (C-X-C motif chemokine ligand 14)
- ITM2B (integral membrane protein 2B)
- KIF20A (kinesin family member 20A)
- SLPI (secretory leukocyte peptidase inhibitor)
- SCNN1A (sodium channel epithelial 1 subunit alpha)
- HSP90B1 (heat shock protein 90 beta family member 1)
- EIF4G1 (eukaryotic translation initiation factor 4 gamma 1)
- LPAR6 (lysophosphatidic acid receptor 6)
- SELENBP1 (selenium binding protein 1)
- MSLN (mesothelin)
- CRABP2 (cellular retinoic acid binding protein 2)
- PEG10 (paternally expressed 10)
- NEDD4L (NEDD4 like E3 ubiquitin protein ligase)
- IGL (immunoglobulin lambda locus)
- BCL6 (BCL6 transcription repressor)
- SHB (SH2 domain containing adaptor protein B)
- GRB7 (growth factor receptor bound protein 7)
- GUSBP11 (GUSB pseudogene 11)
- NR4A2 (nuclear receptor subfamily 4 group A member 2)
- MCL1 (MCL1 apoptosis regulator, BCL2 family member)
- KRT13 (keratin 13)
- SNX7 (sorting nexin 7)
- AKR1C1 (aldo-keto reductase family 1 member C1)
- ALDH3A2 (aldehyde dehydrogenase 3 family member A2)
- CHST15 (carbohydrate sulfotransferase 15)
- IGFBP5 (insulin like growth factor binding protein 5)
- SDC2 (syndecan 2)
- AQP3 (aquaporin 3 (Gill blood group))
- IGLL3P (immunoglobulin lambda like polypeptide 3, pseudogene)
- KRT4 (keratin 4)
- ASS1 (argininosuccinate synthase 1)
- CP (ceruloplasmin)
- EFEMP1 (EGF-like fibulin extracellular matrix protein 1)
- TACSTD2 (tumor associated calcium signal transducer 2)
- AKR1C2 (aldo-keto reductase family 1 member C2)
- CFI (complement factor I)
- BPHL (biphenyl hydrolase like)
- EXT1 (exostosin glycosyltransferase 1)
- GJA1 (gap junction protein alpha 1)
- ARHGDIA (Rho GDP dissociation inhibitor alpha)
- RGCC (regulator of cell cycle)
- ATP1A1 (ATPase Na+/K+ transporting subunit alpha 1)
- ENO1 (enolase 1)
- PLA2G4A (phospholipase A2 group IVA)
- PLEKHM1 (pleckstrin homology and RUN domain containing M1)
